# CPC006 SW948 6H-wortmannin-10.0

Organism: Homo sapiens
Source: Enrichr library LINCS L1000 Chem Pert
Set type: genes differentially expressed after treatment with a drug or compound
Resource: https://clue.io/

Up-regulated or higher (73):
- ADA (adenosine deaminase)
- ADCYAP1 (adenylate cyclase activating polypeptide 1)
- ADRA2A (adrenoceptor alpha 2A)
- AGK (acylglycerol kinase)
- AKAP13 (A-kinase anchoring protein 13)
- AP3B1 (adaptor related protein complex 3 subunit beta 1)
- APOE (apolipoprotein E)
- ASAP2 (ArfGAP with SH3 domain, ankyrin repeat and PH domain 2)
- ATP6V0A1 (ATPase H+ transporting V0 subunit a1)
- ATXN10 (ataxin 10)
- BCL7C (BAF chromatin remodeling complex subunit BCL7C)
- BLM (BLM RecQ like helicase)
- CCND1 (cyclin D1)
- CCND2 (cyclin D2)
- COL4A3 (collagen type IV alpha 3 chain)
- CRY2 (cryptochrome circadian regulator 2)
- DMWD (DM1 locus, WD repeat containing)
- EBP (EBP cholestenol delta-isomerase)
- EI24 (EI24 autophagy associated transmembrane protein)
- EPHA3 (EPH receptor A3)
- ETV2 (ETS variant transcription factor 2)
- FBXO24 (F-box protein 24)
- FOXM1 (forkhead box M1)
- GPATCH8 (G-patch domain containing 8)
- GREM1 (gremlin 1, DAN family BMP antagonist)
- GTF2H2B (general transcription factor IIH subunit 2B (pseudogene))
- HAX1 (HCLS1 associated protein X-1)
- HBB (hemoglobin subunit beta)
- HCCS (holocytochrome c synthase)
- HLA-DMB (major histocompatibility complex, class II, DM beta)
- HTR5A (5-hydroxytryptamine receptor 5A)
- HUS1 (HUS1 checkpoint clamp component)
- IER3IP1 (immediate early response 3 interacting protein 1)
- IFT81 (intraflagellar transport 81)
- IL16 (interleukin 16)
- IL17RC (interleukin 17 receptor C)
- IL22RA1 (interleukin 22 receptor subunit alpha 1)
- IQCC (IQ motif containing C)
- ITGB1BP1 (integrin subunit beta 1 binding protein 1)
- ITIH3 (inter-alpha-trypsin inhibitor heavy chain 3)
- KAT8 (lysine acetyltransferase 8)
- KCNJ12 (potassium inwardly rectifying channel subfamily J member 12)
- KCNJ14 (potassium inwardly rectifying channel subfamily J member 14)
- KIF15 (kinesin family member 15)
- KIF22 (kinesin family member 22)
- LDLRAP1 (low density lipoprotein receptor adaptor protein 1)
- LGI1 (leucine rich glioma inactivated 1)
- LPAR2 (lysophosphatidic acid receptor 2)
- LRPAP1 (LDL receptor related protein associated protein 1)
- MAP2K2 (mitogen-activated protein kinase kinase 2)
- MVB12B (multivesicular body subunit 12B)
- MYO10 (myosin X)
- NBR1 (NBR1 autophagy cargo receptor)
- NPHS1 (NPHS1 adhesion molecule, nephrin)
- NPHS2 (NPHS2 stomatin family member, podocin)
- PATJ (PATJ crumbs cell polarity complex component)
- PKP3 (plakophilin 3)
- PLEKHH3 (pleckstrin homology, MyTH4 and FERM domain containing H3)
- PMP22 (peripheral myelin protein 22)
- POLR2B (RNA polymerase II subunit B)
- POU3F2 (POU class 3 homeobox 2)
- PPFIBP2 (PPFIB scaffold protein 2)
- PPIA (peptidylprolyl isomerase A)
- PRCP (prolylcarboxypeptidase)
- PRPF4 (pre-mRNA splicing tri-snRNP complex factor PRPF4)
- PRR5 (proline rich 5)
- SNHG20 (small nucleolar RNA host gene 20)
- STX11 (syntaxin 11)
- STX1A (syntaxin 1A)
- SYNRG (synergin gamma)
- TALDO1 (transaldolase 1)
- TANC2 (tetratricopeptide repeat, ankyrin repeat and coiled-coil containing 2)
- VPS26C (VPS26 endosomal protein sorting factor C)

Down-regulated or lower (80):
- ABHD2 (abhydrolase domain containing 2, acylglycerol lipase)
- ADCK2 (aarF domain containing kinase 2)
- ADD3 (adducin 3)
- ADM (adrenomedullin)
- ADM2 (adrenomedullin 2)
- ADRB3 (adrenoceptor beta 3)
- AFF1 (ALF transcription elongation factor 1)
- AJAP1 (adherens junctions associated protein 1)
- AKAP13 (A-kinase anchoring protein 13)
- AKR1B1 (aldo-keto reductase family 1 member B)
- ALDH1B1 (aldehyde dehydrogenase 1 family member B1)
- ALOX5AP (arachidonate 5-lipoxygenase activating protein)
- AMZ2 (archaelysin family metallopeptidase 2)
- ARHGAP25 (Rho GTPase activating protein 25)
- ATP6V0A2 (ATPase H+ transporting V0 subunit a2)
- ATP6V0C (ATPase H+ transporting V0 subunit c)
- B3GAT3 (beta-1,3-glucuronyltransferase 3)
- BBX (BBX high mobility group box domain containing)
- BMP1 (bone morphogenetic protein 1)
- C6orf62 (chromosome 6 open reading frame 62)
- CABIN1 (calcineurin binding protein 1)
- CALM1 (calmodulin 1)
- CALML5 (calmodulin like 5)
- CASKIN2 (CASK interacting protein 2)
- CCHCR1 (coiled-coil alpha-helical rod protein 1)
- CCL18 (C-C motif chemokine ligand 18)
- CCL5 (C-C motif chemokine ligand 5)
- CCR9 (C-C motif chemokine receptor 9)
- CDSN (corneodesmosin)
- CHD8 (chromodomain helicase DNA binding protein 8)
- CHI3L1 (chitinase 3 like 1)
- CHKA (choline kinase alpha)
- CMA1 (chymase 1)
- CNTNAP1 (contactin associated protein 1)
- COASY (Coenzyme A synthase)
- COBLL1 (cordon-bleu WH2 repeat protein like 1)
- CSRNP2 (cysteine and serine rich nuclear protein 2)
- CTNND1 (catenin delta 1)
- DEPDC5 (DEP domain containing 5, GATOR1 subcomplex subunit)
- DIAPH1 (diaphanous related formin 1)
- DKFZP547G183
- DMD (dystrophin)
- DOK2 (docking protein 2)
- DSG2 (desmoglein 2)
- EHMT1 (euchromatic histone lysine methyltransferase 1)
- EPRS1 (glutamyl-prolyl-tRNA synthetase 1)
- ERAP1 (endoplasmic reticulum aminopeptidase 1)
- ERN2 (endoplasmic reticulum to nucleus signaling 2)
- ESRRA (estrogen related receptor alpha)
- FGF2 (fibroblast growth factor 2)
- FGFR2 (fibroblast growth factor receptor 2)
- GFRA2 (GDNF family receptor alpha 2)
- GGA1 (golgi associated, gamma adaptin ear containing, ARF binding protein 1)
- GP2 (glycoprotein 2)
- GPRC5B (G protein-coupled receptor class C group 5 member B)
- GRM5 (glutamate metabotropic receptor 5)
- GTSE1 (G2 and S-phase expressed 1)
- HGF (hepatocyte growth factor)
- HNRNPL (heterogeneous nuclear ribonucleoprotein L)
- IGFBP1 (insulin like growth factor binding protein 1)
- IKBKE (inhibitor of nuclear factor kappa B kinase subunit epsilon)
- LINC00652 (long independently transcribed non-coding RNA 652)
- LSM14A (LSM14A mRNA processing body assembly factor)
- MAP2K7 (mitogen-activated protein kinase kinase 7)
- NAXD (NAD(P)HX dehydratase)
- NRIP1 (nuclear receptor interacting protein 1)
- PAK6 (p21 (RAC1) activated kinase 6)
- PRDM16 (PR/SET domain 16)
- PRKACA (protein kinase cAMP-activated catalytic subunit alpha)
- QTMAN (queuosine-tRNA mannosyltransferase)
- RETREG2 (reticulophagy regulator family member 2)
- RIDA (reactive intermediate imine deaminase A)
- RRP8 (ribosomal RNA processing 8)
- SCP2 (sterol carrier protein 2)
- SH3BP5 (SH3 domain binding protein 5)
- TERF2IP (TERF2 interacting protein)
- TNIP1 (TNFAIP3 interacting protein 1)
- VGLL4 (vestigial like family member 4)
- ZMYM2 (zinc finger MYM-type containing 2)
- ZNF862 (zinc finger protein 862)
